Organism: Homo sapiens
Source: Harmonizome dataset CM4AI KOLF21J CRISPRi Gene Perturbation Atlas
Set type: gene perturbation
Association: gene-gene perturbation associations by differential expression of gene A following perturbation of gene B
Measurement: gene expression by RNA-seq

Increased expression (258):
PTPRQ, GPR55, GPR52, HEATR9, PPBP, TMEM176A, MUC1, ZNF662, SLC35G5, GPR151, RIMBP2, RASSF10, PEAR1, AGTR1, AMN1, KLHL31, PCDHA2, HDC, CPED1, CD300E, SLC22A16, MEP1B, WEE2, SBK3, SIX6,
TMPRSS11F, COL20A1, SLC25A41, DUSP12, GJA10, TRIM42, SPDYE11, LGI1, PNOC, SPINK13, CRYGC, SLC37A3, ACOT12, BMP2, EIF1AD, ATP1A4, NMUR1, MEIKIN, DLX4, PLCH2, SIGLEC5, GRIA2, DIRAS2, ALPK2, TNIP3,
NOTUM, PTGER4, OR1L8, GLRA3, SLC28A2, KHDC3L, SERTM1, SPMAP2L, ODAPH, DUSP29, CALHM5, CYBC1, ALPG, GNGT2, CYP21A2, CXCL13, ACER1, STX11, SRGN, PKD2L1, IHO1, IQCN, ZNF606-AS1, ADAMTSL4-AS2, NHERF4,
CIMIP3, CIMAP1D, C17orf113, TMA7B, SMIM45, MCTS2, RHEX, CIBAR2, GLYATL1B, LOC107986837, TRIM31, PAPOLB, C1QTNF1, TMEM183A, MYH13, BHLHA9, TFEC, IDO2, GOLGA6L4, AXDND1, CLIP4, BBS5, CHRD, TRIM60, SLC12A3,
EXOC3L4, PROZ, TREX2, ARMCX5-GPRASP2, KHDC1L, GATA2, GATA5, LTB, PABPC1L2A, TAS1R1, VCX3B, C7, C9, SNX20, FNIP1, AQP7, CXCR5, CXCR6, S100Z, HSPA1L, TPSG1, RTBDN, GOLGA6C, WFDC8, HMGCS2,
PLET1, SLC11A1, AQP4, KLHL6, NGFR, HTR2C, PCDHGB4, NPPA, CCDC154, KCNK7, AKR1B15, SHOX2, C18orf63, LRTM2, EFCAB9, DQX1, MAB21L2, MUC13, SH2D1B, QRFP, GPR146, SERPINB2, OPTC, MEIS1, CCNA1,
C22orf31, SLC17A6, TRIML1, CFP, ART4, SYNGR4, ACSBG2, DHH, CNGB3, KCNK4, C20orf144, ZC3H11D, UTS2B, HLA-DQA2, CHIT1, ITGB2, SLC4A1, RASL11A, AMN, CHST5, RASL12, KCNJ15, RP2, MMP10, ADAM20,
WFDC10A, AQP1, CHIA, TRPM1, PF4V1, ANKRD2, SDSL, TGM6, A1CF, GRAPL, UBR1, HTR4, LPO, SLC5A5, PNLDC1, TLDC2, MAPK11, RNASE1, BTBD16, C9orf50, C9orf57, MC5R, ALLC, WFDC13, POTEJ,
CD3E, AMER2, LPA, TRAF3, LAMA3, ZSCAN18, KLHDC7A, YY1AP1, JAG1, KLF9, TTC29, BCL7B, CTRL, SULT1A2, GEMIN2, CLDND2, CRX, CPLX1, SAMD14, KCNH3, GM2A, MCF2, SCYL2, PCGF6, CINP,
TNFRSF10C, LIMS2, SDCCAG8, VGF, ZBTB1, GDNF, TEKT2, POMT2, ZFP36L1, TECR, HSD17B10, ZNF93, ZNF90, ZNF155, SPATA6L, ZDHHC17, ECSIT, PAWR, MCU, CDC42EP3, BLTP3A, HENMT1, SLC33A1, GTF2B, TARS2,
KIAA1217, CSRNP3, LHX4, TEF, TLE4, CWF19L1, CHST12, SLC20A2

Decreased expression (106):
KNSTRN POMC TMIGD3 OR13A1 ARL5C LCAT PYDC1 CCL27 TGFB3 TTLL10 CERKL COL6A6 DGAT2 ACTRT3 SIX1 CA1 CD164L2 C6orf58 MCOLN3 ADAT3 BMP8B SHC2 OIT3 DEGS2 CD37
IRX1 CATSPER4 PIWIL2 ZNF527 VWF GPR68 SEPTIN4 NSG2 ZNF658 TEX46 INPP4A CEND1 SIDT2 KLF1 ALX1 SPATA1 P2RY13 BAHCC1 SPATA4 TBXA2R ENTPD2 CLDN23 SPRY1 ZNG1F BEX5
ZHX3 SH3BGRL3 GRIK5 EXOSC5 ANGEL1 CLVS2 PHOSPHO2-KLHL23 ZNF586 GDE1 EFCAB7 STAT1 EMP3 ZMYM4 NDUFA3 TMEM179B TMSB15C ADORA1 STAB2 SMIM30 RNF207 CCNC TMEFF2 NAA80 LZTR1 PARP4
C5orf22 KANSL1 RASGEF1B FAT2 GPD1L AURKB CAPS2 NOTCH4 STARD7 CHST9 SGK1 YARS2 ARID4B OPRD1 HSBP1 ENTPD1 IFT122 SPEF2 TBC1D5 PLP1 YWHAG FRAS1 AGPAT5 RYK DONSON
TNPO2 NAV1 ASCC2 RAB11FIP4 IQCH LARP1B

Gene set: MSH4
mutS homolog 4. This gene encodes a member of the DNA mismatch repair mutS family. This member is a meiosis-specific protein that is not involved in DNA mismatch correction, but is required for reciprocal recombination and proper segregation of homologous chromosomes at meiosis I. This protein and MSH5 form a heterodimer which binds uniquely to a Holliday Junction and its developmental progenitor, thus provoking ADP-ATP exchange, and stabilizing the interaction between parental chromosomes during meiosis double-stranded break repair. [provided by RefSeq, Aug 2011] (NCBI Entrez Gene Database, 4438)
